Organism: Rattus norvegicus
Source: Enrichr library DrugMatrix
Set type: genes differentially expressed in rat or human cells and tissues after a compound
Resource: https://ntp.niehs.nih.gov/drugmatrix/

Up-regulated or higher (352):
Abcb6, Abcc4, Abhd14a, Acaa1b, Acaa2, Acadl, Acadm, Acads, Acadvl, Acox1, Acp2, Acsl4, Actl6a, Acy1, Adam15, Adh1c, Adi1, Adtrp, Agrn, Ahcy, Akr7a3, Amacr, Anp32e, Anxa1, Anxa5,
Ap2m1, Arap1, Arfgap3, Arpin, Aspg, Atp5mc2, Babam2, Bbs2, Bcap31, Bckdhb, Bckdk, Bdh2, Bri3, C1h11orf58, C1h19orf12, C1qc, Calm2, Calm3, Cd53, Cd63, Cd74, Cdhr5, Cdk11bl1, Cdkn2c, Cdo1,
Ces1c, Chkb, Churc1, Ciapin1, Cib1, Cisd3, Clk2, Clk4, Clns1a, Cltc, Cnppd1, Copa, Cops2, Cops4, Cox5a, Cp, Cpne8, Cpt1b, Cr1l, Crat, Crocc, Crym, Csad, Ctbp1, Ctsh,
Ctsl, Ctss, Cubn, Cxcl11, Cyb561, Cyb5a, Cyp2e1, Cyp4a8, Dao, Dcn, Decr1, Dhrs11, Dio1, Dpp4, Dpyd, Dsp, Echdc2, Eef2, Ehhadh, Eif2b4, Eif2s1, Eif4a1, Emc10, Emc3, Enpep,
Entpd4, Ephx1, Ephx2, Esd, Espn, Etnk1, Fam149b1, Fbxw11, Fhl1, Fkbp1a, Fmo3, Ftcd, Fth1, Gadd45a, Gal, Galnt11, Gamt, Gchfr, Gclm, Ggh, Git2, Glb1, Glul, Glyatl2, Gnai1,
Gnmt, Golga7, Gpat4, Gpnmb, Gss, Gsta2, Gstm1, Gsta3, Gstp1, Gstt3, Gtf2b, Gucy1b2, H1f0, Haao, Hadhb, Haus7, Hif1a, Hmgn3, Hmox1, Hnmt, Hp1bp3, Hpgd, Hprt1, Hsd17b10, Ibsp, Ifngr1,
Impact, Inmt, Inpp5b, Insig2, Ints14, Irak1, Itm2c, Itpa, Itpr3, Jade1, Jtb, Kcna2, Kiaa1191, Klc4, Kti12, Lamp1, Lcn2, Ldha, Ldhal1, Litaf, LOC103690178, LOC302085, LOC364802, Lrp2, Lsm5,
Lypla2, Macroh2a1, Mapk14, Mbtps1, Mcm3ap, Mcrip2, Me1, Med25, Mesd, Mgat4b, Mgll, Mgp, Mgst1, Mif, Minpp1, Mlycd, Mmp14, Mpp1, Mrpl18, Mtarc2, Mtmr6, Myh9, Nedd4l, Nedd8, Nherf1,
Niban2, Nipsnap1, Nit1, Nit2, Nme2, Nomo1, Nploc4, Npm1, Nsun2, Odc1, Ola1, Osgin1, Ostf1, P4hb, Pbld1, Pccb, Pdcd6, Pex11a, Pex5, Pgam1, Pgrmc1, Phb2, Pklr, Plbd2, Plcg1,
Plpbp, Pmpca, Pnpla2, Pold4, Ppm1b, Ppp1cb, Ppp1r1b, Ppp2ca, Ppp6c, Prdx1, Prr14, Prss8, Psma5, Psmb3, Psmb7, Psmc1, Psmc2, Ptpn21, Pttg1ip, Rab11a, Rab17, Rab24, Rack1, Rbbp6, Rbis,
Rbm10, Rbm39, Rfk, RGD1561181, RGD1564906, Rheb, Rhoa, Rnaset2, Rnh1, Rpl10, Rpl10a, Rpl21, Rpl32, Rpl39, Rpl6, Rps11, Rps15, Rps19, Rps3a, Rps6, Rps8, RT1-DMb, Rtcb, Samm50, Scamp2,
Scamp4, Sdcbp, Selenbp1, Serp1, Serping1, Serpini2, Slc12a2, Slc19a1, Slc22a12, Slc22a2, Slc22a5, Slc25a10, Slc25a25, Slc27a2, Slc2a5, Slc37a4, Slc38a3, Slc3a1, Slc44a4, Slc48a1, Slco2b1, Smagp, Snip1, Snrpel1, Sostdc1,
Sparc, Sparcl1, Spon1, Spp1, Spp2, Sptbn1, Srsf5, St6galnac2, Stard10, Stradb, Sult1a1, Sypl1, Tceal9, Tfrc, Thnsl2, Thra, Tmed10, Tmed4, Tmed9, Tmem126a, Tmem134, Tmem14c, Tmem150a, Tmem252, Tmem9b,
Tpt1, Tsen34, Tspan8, Tst, Tubb5, Txnip, Tyro3, Tyrobp, Ube2b, Ugdh, UGT1A6, Ugt2b7, Unc50, Upb1, Urgcp, Urod, Use1, Uso1, Usp14, Vdac2, Vim, Vmp1, Vps25, Wdr13, Zcchc7,
Zdhhc16

Down-regulated or lower (248):
Ren Srrm2 Park7 Defb1 Ddc Nr2f6 Slc7a7 Hmgn1 Atp5po Nptxr Apcs Ndufs7 Anpep Sft2d1 Rarres2 Gpx3 Epcam Rab5if Ppp3ca Tsc22d1 Micos10 Cops6 Lamb1 Tff3 Eef1b2
Myadm Hspe1 Cox7a2l Scoc Plekha1 Hand1 Ndrg1 Pyroxd2 Eif4g2 Son Cxxc5 Fbln5 Gspt1 Tspan3 Psmd12 Rps20 Mob4 Atp6v1a Dus1l Tsc22d4 Cpd Rps17 Akr1a1 Ddx6 Mxd4
Coa5 Arl2bp Parl Mrps35 Cth Nap1l4 Atp5f1d Apoo Cryab Mtx2 Glmp Snx2 Lsm14a Marchf6 Immt Ptcd3 Dgkg Rpl23 Plac8 Fads1 Plau Aldh6a1 Gnptg Gdi2 Stard7
Dcun1d5 Slco1a1 Pabir1 Camk2n1 Apoe Map4k3 Rtl8a Hsbp1 Calml4 Mrps5 Cxcl12 Vps29 Vapb Kifc1 Krt7 Lgalsl Nrep Tmem256 Perp Mal2 Wfdc2 Ldhb Mdh2 Ccnt2 Uba2
Cltrn Rnf5 Atp5mc3 Ipmk Zfp36l1 Herpud1 Adss2 Acsm2 Ninj1 Acat1 Msmo1 Ndufa5 Gatm Sat2 Abhd17c Grhpr Dusp2 Dnpep Pah Ptpn11 Pcbp1 Mrps25 Dmgdh Nudt4 Aspa
Fxyd2 Mrps24 Selenop Slc16a1 Fam20c Ammecr1l Degs1 Psph Retsat Pole4 Sod1 Ivns1abp Snw1 Nsmaf Wnk1 Slc6a8 Tagln Rida Uqcrh Tbc1d14 Ppp1r1a Pcyt1a Scnm1 Mtch2 Maf
Dek Pecr Pth2r Swi5 Klk1b3 Picalm Vegfa Canx HIAT1 C18h18orf32 Tor1a Hmga2 Tm9sf1 Clcn1 Gclc Tardbp Hao2 Txn1 Msrb1 Rab29 Tbca Cmbl Slc7a12 Psmd4 Folr1
Cisd1 Comt Dpp7 Lrpap1 Med1 Sdhb Armc1 Bkgd Vps51 Sars1 Ndufa3 Sert1 Atp6v1c1 Rnf10 Prph Cops9 Vps36 Dusp7 Mpc1 Slc4a4 Cfl1 Add3 Glod5 Selenof Psat1
Igfbp5 Serf2 Nr2f2 Iah1 Mrps16 Pdk3 Atp5f1c Tpcn1 Cycs Tacr1 Tmem50b Mrpl41 Banf1 Nnt Adora3 Umod Rnps1 Palm2akap2 Cstb Gldc Ca2 Wbp1l Mrps14 Mrfap1 Cryz
Slc7a9 Lage3 Rcbtb2 Atp5f1a Idh3g Slpi Pgk1 Lman1 Sdhd Mrpl15 Pts Popdc2 Pdcd6ip LOC690109 Ndufb11 Atp5mc1 Cotl1 Tns1 Hspa5 Calb1 Hbs1l Slc17a5 Aadat

Set: Gold Sodium Thiomalate-8 mg/kg in Saline-Rat-Kidney-14d
